POLR2E
Homo sapiens, Harmonizome dataset CM4AI KOLF21J CRISPRi Gene Perturbation Atlas

polymerase (RNA) II (DNA directed) polypeptide E, 25kDa. This gene encodes the fifth largest subunit of RNA polymerase II, the polymerase responsible for synthesizing messenger RNA in eukaryotes. This subunit is shared by the other two DNA-directed RNA polymerases and is present in two-fold molar excess over the other polymerase subunits. An interaction between this subunit and a hepatitis virus transactivating protein has been demonstrated, suggesting that interaction between transcriptional activators and the polymerase can occur through this subunit. A pseudogene is located on chromosome 11. [provided by RefSeq, Jul 2008] (NCBI Entrez Gene Database, 5434)

Set type: gene perturbation
Association: gene-gene perturbation associations by differential expression of gene A following perturbation of gene B
Measurement: gene expression by RNA-seq

Increased expression (372):
TIPE3, DSCAML1, TELO2, NUDT17, C12orf60, NBPF10, COMMD3, IRF1, PCDHB15, ADRA1A, KCNB1, RELB, NRM, PRR15, TOP3B, NRN1L, CAV2, MTG2, MCAM, RECQL4, ZNF543, FCRL5, CORO1A, CYP46A1, ZNF416,
OSMR, SLC9B2, KHK, PATL2, AURKC, ZNF174, MOCS2, DYNLT2, HVCN1, ITPRID2, TCEANC, SV2B, SYNJ1, IKZF2, RSPH9, TBC1D24, CDO1, PLAGL1, ADCK5, BOLA2B, NRTN, GTPBP2, ABCF3, TMEM240, DUSP15,
ADAMTS4, EDEM1, SHC2, ATG9A, CCDC62, ERN1, GHRL, S1PR3, LRRC57, SYCP3, RHD, BFSP1, CLCN2, THSD1, SPN, BRPF1, FAM110D, SLC22A6, DCHS2, SLC2A10, ITPRIPL2, RASIP1, TTPAL, NPY, PANO1,
FGF8, MANEAL, GNAZ, C1R, NINJ2, FAM90A1, GFAP, COL8A1, NPY5R, TNFSF13, DSCAM, CEP19, ZNF799, SLC2A14, INA, ARRDC2, GLIS3, SYNDIG1L, GCC1, GNRH1, NLRX1, NETO2, APP-DT, PKD2L2, IQUB,
APOBEC3F, APOBEC3D, CYP2C8, KLB, PROC, SAG, ZNF446, CATSPERQ, ABCA9, MYB, PRDM6, ATP6V1G2, DLK1, HTRA2, TRPC7, C1orf202, MARCHF4, H3C8, CATSPERZ, CFAP77, GUCY1B1, GUCY1A1, CPHXL2, TENT5A, MYORG,
SEPTIN1, ZNF77, TMOD4, ARC, PCDHGA9, ASIC4, PM20D2, OOSP1, ERI2, PPP1R42, ACMSD, SNX22, PCDHB16, PCDHB10, PCDHB12, CAPN6, IL1RAPL1, SLC4A10, COX7A1, ZNF845, ERAS, HRH3, MALL, PEX12, COL6A3,
CP, C5, C2, CLDN20, FOXI3, LENG9, PIWIL1, A2ML1, PRR19, SEMA3B, PARS2, DTX4, HAPLN1, TGFBR3L, TMEM231, CARD10, LTBR, LYG1, HPCA, MYH7B, TMEM52, ULK3, ADCY7, CDPF1, PTPN3,
PLA2R1, ZNF470, PDGFRB, AFAP1L1, ZXDB, PYY, CARNS1, NAT1, AMER3, TMEM253, RBPJL, SYNE1, GPER1, SUN3, CEACAM19, GNG3, NBPF8, TPRG1, TMEM74B, GTF2A1L, MECOM, SNCG, SNCB, THBD, CCDC159,
CDKN2AIP, HDAC10, CRYBA4, MORC1, NFKBIE, PRPH2, TSKU, USP18, TSPYL2, PDE7A, RIC8A, VWA3A, ATP2C2, EFHD2, PAQR8, LOXL3, ASCL1, WDR24, MYOZ1, ITGAM, GOLGA8H, NUP62CL, ALG10, SRD5A2, MSRB3,
FANCD2OS, C16orf54, FLT4, SWSAP1, CALHM2, UFSP1, TOR2A, NABP1, IDNK, TPGS1, ALDH1A3, GLOD5, PLA2G3, GCOM1, NOS2, KCNJ12, BOC, CNR1, ADAM11, TBC1D10B, HHLA1, WBP2NL, GRK4, SLC9B1, RPP14,
BCL3, GPNMB, UNC5A, PARP15, SYTL3, KCNH5, REEP1, CCDC74B, VWC2, ZBTB7C, MIX23, ATL1, ELP4, NFKBID, PGCKA1, DRAM2, CDKN1C, MRPS24, NEIL2, ZNF621, MRPS15, FBXL4, LAMTOR1, STAM, IGSF9B,
VANGL2, PTPDC1, ARHGEF10, ADISSP, ZMAT1, CPA6, MTBP, TUBGCP4, BEX4, TCTN3, AASDHPPT, WWTR1, RPL6, RAPGEF2, PDCD2, ALS2, ZDHHC13, DNMT3A, CUTC, GLB1L3, ZMYND19, MAST3, HYLS1, AXL, BCL6,
THRB, TMEM154, SLC15A1, CARD8, PHF13, GAPDH, NAXD, ANTKMT, ICA1L, CEBPD, ZNF569, GPR137, MYPOP, MVK, YAF2, F8, MEGF9, P2RY12, NMB, HNRNPA2B1, RPA3, SYNGR1, HUNK, TMEM65, INSIG2,
HAUS2, NSUN5, CAPZA1, TMEM33, JUP, FKBP4, MIER1, KPNA3, ATP13A3, GRIK1, CYRIA, TESK1, CBY3, DUS3L, TUG1, AGBL2, ZNF681, SOX21, PITPNM3, SYT16, BAG5, ABRACL, LHFPL5, CAPNS1, PCNP,
TUBB3, LDHB, DNMT1, KAZN, MTCH1, ANKRD10, LSM2, SYNE4, CNTNAP3, RCOR2, ALKBH4, TUNAR, YPEL1, ZC3H15, FGF13, UNC79, SPSB4, CPEB3, HNRNPU, VIRMA, DIMT1, DLGAP5

Decreased expression (216):
FAM161A, ERBB4, FBXO27, DENND4B, ARMCX3, CYP19A1, UVSSA, ALPK3, HECTD2, ATP6V1E2, CYB561, TEC, SBNO2, HDAC1, RAB40C, ELL2, PLA2G7, CAMSAP1, CRACD, CEP120, CASK, METTL17, FH, ZMIZ2, TRIM4,
GSTZ1, P3H4, SF3A2, ALG1, CCDC186, SLC71A2, TMBIM4, MZT1, EIF4EBP2, PHTF1, ZFTA, SERINC2, CMC2, MTR, EFNA5, GCNT1, COPS7B, PIGS, CNTRL, ZNF488, FAM81A, TRIM45, NOD1, KIF17, EML6,
CANT1, GLIS2, ERLIN2, RNF44, NOL3, VIPR1, MCOLN2, FXYD7, CASP7, TINAGL1, CD163L1, ABHD14B, REDIC1, SPATA24, CATSPERB, ANO8, SP110, TRPC5, PHF11, CC2D1A, AK7, TEPSIN, CLVS1, CNGA1, TOX2,
SYCP2L, NAB2, UCK1, DNAJC3, TMEM59L, LCA5, S1PR2, SETDB2, CYP4V2, PHLDB3, VCPIP1, H2BC9, ARL4D, SNX32, FYCO1, MATN2, ENDOG, PLAC9, KRT7, DPEP3, ZP3, PDP1, AGO4, FUT2, CHST14,
PHLDA2, IKBKG, MAPK3, F2RL1, FBP1, COL13A1, NRK, SNTA1, TRAPPC2, ZFP14, TM7SF2, SLC4A8, TULP1, CHRDL1, NAT9, U2AF1L4, SIDT2, TSPAN17, SYT9, INPP5K, REEP6, ARMCX5, SLC22A5, TAP2, DNAJB5,
MLLT1, SNRNP35, CPT1C, DOCK2, YJU2, KCTD13, MAN1B1, VPS50, HMGXB3, HDAC9, CAPZA2, TIMM22, CSNK1G2, ATP1A2, AK3, DNAJC1, CACNA1B, FHL1, SAP130, CNOT6L, CTDP1, CRTC1, TCP10L, HAVCR2, MXRA7,
TMEM42, MED22, KLF6, OSBP2, CACUL1, ETV1, LAMTOR2, DIDO1, ADAM22, BUB1, ZNF639, ERLIN1, SCPEP1, CD47, LRIG1, ZNF506, COPS4, NMT1, LMO4, RAPGEF5, H6PD, ABCB10, USP6NL, TEK, FBRSL1,
STAM2, PHKG2, RNPC3, HMGCL, SBK1, ZC3H8, CYYR1, CAMTA1, PKN1, TFPI2, ZNF892, AKNA, A1BG, MPP7, STRIP2, DPP6, MCOLN1, HEATR4, MAP1LC3A, KLF16, CCDC40, RPS11, TOR3A, RACGAP1, CYP3A5,
CUX2, THUMPD1, KIF5C, CLSTN1, COX4I1, ILKAP, DLG5, TMEM245, PRDM10, SECISBP2, DNM1, JADE1, RNF126, MTRES1, TLN2, ZRANB3
